Set: Decafluorobutane
Species: Homo sapiens
Database: Enrichr library LINCS L1000 Chem Pert Consensus Sigs
Set type: genes differentially expressed after treatment with a drug or compound
Resource: https://maayanlab.cloud/sigcom-lincs/#/Download

Up-regulated or higher (246):
ADA2 ADRB2 AHSG AKIRIN1 ALDH5A1 ALOX5 ANGPT1 ANOS1 AP2M1 APLP2 AQP9 ARHGDIB ATG3 ATP1B3 ATP8B1 BASP1 BAZ1A BHLHE41 BICD2 BID BLNK BLVRB BMP7 C1QA C1QB
C4BPA CA2 CAMK2N1 CBX1 CCL18 CCNB1 CCP110 CD14 CD163 CD200 CD27 CD53 CD84 CDK14 CEACAM5 CEBPA CES1 CFAP20 CHI3L1 CHI3L2 CHL1 CKS2 CLDN7 CLIC4 CLIC5
CLTB COG7 COL4A5 COLEC12 COX5A CP CPS1 CRK CRLF3 CYB5R2 CYCS CYP2C9 DCSTAMP DDX39A DHFR DICER1 DNAJA1 DOK5 DPY19L1 DSG3 DUSP7 DYNLL1 EFCAB11 EGR2 EIF2S3
EIF5 EPN2 FABP5 FABP7 FCGR3B FCHSD2 FDX1 FEZ1 FGA FGB FGG FMO3 FMO4 FN1 FOXG1 GAB2 GALNT12 GGH GNAS GPR37 GPX4 HACD1 HAUS2 HIGD1A HLA-DQA1
HMG20B HMGN3 HOPX HSD17B6 HSP90AA1 HSPA8 IGSF6 IKZF1 ITGAE JCHAIN JPT1 KIF5B KLK10 KLK13 KPNA2 KRT19 KRT7 LAIR1 LAPTM5 LCP1 LMCD1 LMO3 LRRC37A3 LYPD3 MAGEA1
MAGEA12 MAGEA3 MAGEA6 MAOB MAP2K6 MAP7 MAT2A MBOAT7 MCM5 MCOLN1 MICAL2 MNDA MRPL15 MRPS16 MRPS30 MS4A4A MYRF MZB1 NAGK NAIP NARS2 NDRG4 NEK7 NLRP2 NRCAM
NUDT11 OAZ1 PADI2 PALLD PCLAF PCNA PDZD2 PER2 PHACTR4 PHIP PIM2 PITX1 PLCXD1 PLIN3 PLSCR4 PNOC POLE2 POU2AF1 PPFIBP2 PPP2R2B PRKCB PRODH PRR11 PSMD11 PSMD2
PTS RAB25 RAD1 RAN RAPGEF5 RBM34 RFC2 RGCC RRAS2 RXYLT1 S100A10 S100A14 SATB2 SCG2 SCN3B SELENOP SELL SERPINA1 SERPINB3 SERPINB4 SERPINB5 SERPINB9 SFTPA2 SFTPB SFTPC
SFTPD SGPP1 SHTN1 SKP2 SLC1A1 SLC1A3 SLC7A7 SLCO2B1 SLPI SMC1A SNAI2 SNX10 SPINK5 ST14 TAGLN2 TASOR TCF7 TEX10 TFRC TGM2 TIMM13 TIMM8B TNFAIP1 TNFRSF17 TOB1
TPD52L1 TRIM29 TTR TUBGCP4 UBE2G2 UBE3C UBXN7 UGT2B15 UGT2B17 UPK3B VAMP1 VSNL1 WDR7 WEE1 YWHAB ZNF160 ZNF430 ZNF44 ZNF589 ZNF652 ZNF665

Down-regulated or lower (246):
ACKR1 ADAM9 AHDC1 ALDH1A3 ALPK3 ANPEP ANXA2 APOBEC3G APOD AREG ARG2 ARMCX1 AURKB AZGP1 BCAM BIN1 BIRC3 BST2 BTG1 C2CD2 CALB1 CAMKK2 CAP2 CAPN2 CASP1
CASP4 CAV1 CCL20 CCL5 CCN2 CCPG1 CD36 CD7 CD9 CD96 CDC42EP3 CDH16 CDKN1A CFP CISH CLEC2B CLGN COL11A1 COL14A1 COL15A1 COL4A3 COMP CREB3L2 CRISP3 CRISPLD2
CSDE1 CSGALNACT1 CSNK2B CTSK CTSO CUTA CXCL14 CXCL3 CYP1B1 DACH1 DDIT4 DDR2 DEPTOR DES DGKD DHX40 DKK4 DPEP1 DPT EFHD1 EGR1 EIF1AY EIF4B ELOVL5 EMP3
ENPP4 EPHX1 FABP4 FADS1 FADS2 FASN FBLN1 FGFR1 FLRT2 FXYD2 FYCO1 GALNT7 GAREM1 GATM GEM GJA1 GLS GOLM1 GPX3 GREB1 GSTM3 GUCY1B1 HBB HDLBP HERC5
HS3ST3A1 HSPG2 ID4 IFI44 IFI6 IFITM1 IGHMBP2 IL1B IL3RA IL7R ITGA4 ITGAV ITM2B KDM5D KIF1A KIT KLF2 KLF9 LAPTM4B LCN1 LCN2 LGALS2 LGALS3BP LHFPL6 LIMD2
LPAR6 LRRC17 LTB LTBP3 LYPD1 LZTS3 MAD1L1 MAP4K3 MATN2 MCUR1 MFF MGP MMP7 MOK MPPED2 MYBPC2 NAT1 NBL1 NDRG1 NDUFA10 NKG7 NPC1 NPC2 NR4A1 NUPR1
OLFM4 OLFML2B ORC1 OS9 P4HTM PAN2 PBXIP1 PCSK2 PDGFD PDGFRL PDPK1 PENK PFKFB3 PGGHG PHF1 PHGDH PHLDA1 PKP4 PLA1A PLAT PLIN2 PLOD2 PLVAP PPM1H PRKCQ
PRPF40A PSPH PTGER3 PTP4A3 PYCARD RAB38 RBP1 RCBTB2 RDH11 RGS16 RNF167 ROBO1 RPS4Y1 RRAGD RRBP1 RSAD2 S100A2 S100P SCG5 SCUBE2 SEMA3A SERPINE2 SFRP1 SFRP4 SIX2
SLAMF1 SLC3A1 SLC44A4 SPAG16 SPARCL1 SPART SPRED2 SPRY1 ST3GAL5 STK10 STXBP2 SULT1C2 TCIM TES TFF3 TGFB1 TGFBR2 THBS1 THBS4 TIMP1 TIPARP TMEM204 TMX4 TNF TNFAIP3
TNFAIP6 TNFRSF10B TNFRSF25 TRAPPC11 TSC22D3 TSPYL5 TUBB2B TULP3 TXNDC9 TXNIP UCHL1 UPP1 VCAM1 VPS28 WFDC2 WT1 XCL1 XPNPEP1 ZBTB18 ZFP36L1 ZNF217
